Organism: Homo sapiens
Source: Harmonizome dataset LINCS L1000 CMAP Signatures of Differentially Expressed Genes for Small Molecules
Set type: small molecule perturbation
Association: gene-small molecule associations by differential expression of gene following small molecule perturbation
Measurement: gene expression by L1000 assay

Increased expression (119):
1060P11.3 A2M AAMDC ABCA1 ADD3 ALDH5A1 ANGPTL2 ANXA1 APOLD1 AQP1 ARL4C BTG3 CA2 CADM1 CAV1 CCL20 CCN2 CCND2 CD74 CD93 CDK6 CLC CLEC2B COL10A1 COL11A1
COL1A2 COL3A1 COL4A5 COL5A2 CXADR DEFA4 DKK3 DOK5 DPYSL3 DSP ECM1 EIF5A EPAS1 ESM1 ETS2 EXPH5 FHL1 FN1 FOXF1 FST GADD45A GPM6A GPNMB GREM1 HLA-B
HSD17B6 ID1 ID4 IER3 IFITM1 IGFBP7 IL1R1 INHBA ISG15 ITGA4 KCNJ2 KRT5 LRRC17 MAN1A1 MAOA MEIS1 MEIS2 MMP9 MSN MT1E MT1F MT1M MX1 MXI1 MXRA5
NCAM1 NIBAN1 NOTCH1 NREP NRGN OLFM4 ORM1 PAK1 PBX3 PCK1 PCSK1 PDGFC PLVAP PRG2 PTGS1 RCBTB2 RGCC RGS5 RNF128 SCARB2 SDC2 SELENOP SLCO3A1 SMC1A SOCS2
SOD2 SPARC SPARCL1 SST STC1 SULF1 TGFA THBS1 THBS2 TIMP3 TMEM158 TRHDE VCAN VEGFA VTCN1 WSB1 XIST ZBED2 ZFPM2

Decreased expression (178):
ZDHHC7, EZH2, SLC19A2, CDC25B, USP7, MTMR4, BASP1, PLK1, OPN3, CDKN3, AMD1, GTPBP8, AGR2, PLBD1, DCPH1, TSC22D2, AURKA, UAP1, TSKU, TFAM, HOXC6, RPL36AL, TRIM16, KRT81, ATP1B1,
RPS11, ARL6IP1, EIF4E, NR2F2, MLPH, JMJD6, PFKP, DDX3Y, MARCKSL1, CCNF, TBL1X, RFC3, PRSS23, TFF1, TMEM243, SUV39H1, DKK1, ALDH1A1, CXCL12, SRP54, CHPT1, HSPA14, USP22, MRFAP1L1, KDM5D,
TXLNA, GDI2, PTRH2, RAE1, RPS4Y1, CD164, DBF4, ZFAND6, PUF60, COIL, OXA1L, SNRPE, ZMYM2, MLF1, BAG3, APOD, APPBP2, POLE2, KPNA2, CCL19, RNMT, BTBD3, ERBB2, KRT10, HMGB2,
PCNA, SNW1, RNPS1, NUP62, CA12, CENPA, CDC20, BCAS3, NUP85, SCAF8, CHERP, PDS5B, GATA3, HSPH1, ATMIN, RPL38, IMP3, NPY1R, CYP1B1, KIF2C, RARRES1, NRIP1, HEATR1, NOSIP, MED6,
PSMG2, MARCKS, PPM1D, TBP, HSPA8, PPP2R2A, TIMM9, CCNA2, MRPS30, RCHY1, EIF4B, WSB2, NCOA3, LBR, CKS2, SHLD2, IGF1R, ABCF3, EIF1AY, TCN1, RNF6, RBM14, TRIM37, UBE2S, FOXJ3,
GCH1, CDC42EP4, EXOSC4, KIF14, PLAC8, SPDEF, TM9SF3, GLOD4, LTF, PRPF3, DCK, KYNU, DNAJB1, PTGDS, TFAP2B, ISG20L2, PARP2, SLC7A1, TOB1, CDC123, RAB22A, FOXO3, ME1, MGAT2, BUB3,
DNAJC12, UTP3, RNASE4, IGFBP4, GABRP, EED, JPT1, TUBD1, ARMCX6, SLC6A14, ATP6V1D, IDI1, TMEM97, TLE1, C2CD5, RIOX1, PIGC, UBL3, NET1, DDX39A, TSPYL5, TFB2M, TMX4, XBP1, SFPQ,
SYNCRIP, TBX2, DLGAP5

Set: BRD-K92158425_N-((5-chloro-1H-benzo[d]imidazol-2-yl)methyl)-2-morpholino-9-(thiophen-3-yl)-9H-purin-6-amine_MCF7_24.0_h_10.0_um
